Organism: Homo sapiens
Source: CM4AI KOLF21J CRISPRi Gene Perturbation Atlas, Harmonizome

Up-regulated genes (243):
CD34, TPSD1, LY6S, BMP3, EXOC3L4, MNX1, TAS2R13, RPL9, GZMM, PRELP, CD276, FPR3, HBB, CH25H, DES, GRIA2, RNASE10, MS4A4E, SPMIP7, PCDHA1, ISL1, SPMAP1, SLITRK6, ADCY4, KLK3,
EDN3, LRTM2, ELANE, CLEC18B, APOF, CTDNEP1, RTP3, PAPOLA, NPC1L1, ABTB1, AGXT2, GALNT5, SPCS2, NLRC4, MOBP, TEX101, HIGD1A, WNT3A, VSIG1, POU2AF1, PPP1R3G, DCT, GOLGA6A, GPNMB, KLK11,
THEM4, SIDT1, ULBP1, LIMS3, NPIPB8, GPR21, LSR, THEMIS, TSPAN19, HAS1, IGFL2, WASHC2C, TRARG1, PRSS37, RNF39, CD80, PSMA5, PRMT5, DCTN2, LCN9, H1-1, ENTREP3, EHD3, C18orf63, HTR3C,
SLC7A4, BTLA, SPACA3, FAM180A, GAL3ST2, RPL27, PF4V1, BPIFB1, VPS35, AMBP, AMZ1, C7orf57, GABRA4, PLA2G4D, CTXN2, SEMG1, TCEA3, GATA6, BTNL2, C20orf204, G6PC1, ALAS2, AKR1B15, OR6J1, GSX2,
TRIM50, MEOX1, ZG16B, GAST, ABCG8, FLI1, TREX2, MAL, TGM5, H4C14, CES4A, SYT15, PRRX2, YDJC, GNLY, CCL5, DNAAF6, OTOF, SULT2A1, ECT2, ASIP, HLA-G, PAK2, TP53AIP1, CD300A,
TBX3, HERC3, ERVMER34-1, GCSAM, HNRNPDL, TTC24, LYZL6, ZNF625, TBC1D26, FOXD1, MUC21, CRYBB3, MS4A4A, PERM1, SLC5A9, ASB11, XKR3, ROS1, OR13G1, CLDN14, CRB1, ELAVL4, CDCP2, HTR3B, HNF1A,
SH2D6, ATP1A4, ANAPC1, PTGS2, AGR2, ZFHX3, CFAP100, PRH2, C2orf66, ZNF765, MTCH2, SESN2, RHCE, ATP4B, RSF1, OR1I1, ASDURF, P2RX3, B4GALNT4, ELOVL3, RIBC1, CLCA1, CHMP5, AVPR2, LOC124903233,
TNFSF8, TMEM235, CLEC9A, SPMIP11, NCR3LG1, TBX15, TSSK4, CHGA, OR2A5, SFTA2, MRPL51, APLNR, RBBP8NL, SMS, WDR87, STAP1, ACTL7A, LOC101929614, CDKN2B, MAGEA2, SPEF2, ALOX15B, ROPN1L, PSKH1, THADA,
N4BP1, SYNJ1, RAD21L1, NEUROD1, OXT, TMEM184A, AHSG, SLITRK1, SMARCB1, CLXN, LOXL3, GPR26, HHIPL2, POU3F3, ABCC3, SNX11, FABP9, ROPN1, RASAL3, RNASE9, KRT15, PIK3R6, OR10G3, IFNK, TWIST1,
EFCAB3, TDRD9, ANXA5, CRH, RELT, KCNIP2, P2RY4, HES2, WNT16, LRRC14B, ZNF648, FAM167A, FECH, ATG9A, STPG3, PPEF1, SIRT6, CD8A

Silenced gene: BOLA1
